# Quantifying Rna-Protein Characterizes Recurrent GSE162366 4

Organism: Homo sapiens
Source: Enrichr library RNAseq Automatic GEO Signatures Human
Set type: genes differentially expressed between conditions of a GEO RNA-seq study

Up-regulated or higher (250):
MYH10 FAM8A1 PRPS1 PIK3R3 SRP9 MT-CO2 GLO1 MARCKSL1 CENPV FHL1 HOXD13 EMC10 DENND5A TTC28 AFDN ATP5PO CBX2 PALD1 PRDX4 RPL36AL CABLES1 SOD2 MYC MAGED1 DDX17
ST13 KCTD12 EPHA7 AMOT GRK3 COCH NEK9 H3-3A MTHFD1 CYFIP2 NT5DC2 NEFL TCAF1 BRD2 PM20D2 PRDX2 TSC22D3 RPS15 APLP2 KLHL23 HDDC2 CCDC117 MARCHF8 GGPS1 SLC25A23
HPRT1 SQLE PBX1 TLE3 TET1 DUS1L FOXC1 RPRD1A NUP210 ACADM CDC25A OAZ1 CMTM4 CDC7 STK26 PLAGL1 ENPP1 TPGS2 TP53 FAR1 SOX4 BCLAF1 ZIC2 HSPA1B ZNF512
CA2 AGBL5 RAVER2 ARID3B LPCAT1 IRS4 GORASP2 ZNF322 PI4KA EIF4G2 TTC3 SOD1 DHFR PYCR1 CDKN2A SEC23A CERS6 HIC2 SLIT2 SLC16A1 DIPK1B MORC4 DNMT3B PDXP PODXL2
GAA CADM1 FUBP1 C22orf39 NUDT11 RPL5 ROBO1 DNPH1 DCTPP1 YDJC HLA-C PHF10 AGTPBP1 MACROH2A2 RPS3A MAGT1 CD99 IGF2BP1 HMGN1 PPA1 JUN DUSP16 MDC1 WASF3 RABL6
HEY1 RP5-862P8.2 SLC39A6 MIF CBS TUBB2B STARD7 PPIG ACAT1 PHGDH ARRB2 MCM3 COQ8A NT5C3B CDC45 ZNF678 PARP1 FOXO3 SLITRK5 OCRL KIF5C RAC3 FYN MRPL37 USP9X
SCML1 SEPTIN2 CALM3 ODC1 NUP133 LOC102724560 MTF2 NUS1 CERK ZNF703 LRP3 ATF4 HSPA4L SHPRH MT-ND1 RADX CKB TSPAN6 RBBP4 KPNA5 BCL7A UCHL1 ECI2 PRR14L GLA
RNF138 ADGRL2 FKBP5 HBS1L DDX39B HNRNPA3 HOXB9 GREB1L RHOB FBXO5 MSI2 MDN1 SESN2 ZNF271P EEF2 DSP DNAJC8 MXD4 GTPBP1 LIN28B HMGN5 EXOC2 SLAIN1 ARF1 WASF1
SLC7A2 LRBA SSB FOXRED2 PCMT1 TCF3 ADAMTS1 ZDHHC9 HDAC2 ZBTB33 NUP205 BIRC5 RPS4X RPL4 GRB10 TSPYL1 TUBA1A RFLNB HOMER2 ENAH ACVR2B ZNF503 ACLY RANBP1 TUB
CDC42EP1 DICER1 GLUL EIF4EBP2 CSRP2 ATP11C PLS3 UBB ASB13 EN2 SPEN RRP1B STC2 PTPN13 CSNK1E GPX4 BCOR STMN3 HSF2 DEAF1 HSPD1 GOLGA2P7 VCAN RPL9 EPB41

Down-regulated or lower (250):
TPT1, ARPC1B, PLOD3, CCN1, PLEC, MTAP, PHLDA1, TMSB4X, CLIC1, SNTB2, TUBA1C, NEK7, LGALS1, WWTR1, DRAP1, SMS, CALM2, DAG1, CTNNA1, PRNP, BCL2L1, GPAT3, H1-0, AP1M1, TSC22D1,
GRAMD1B, TUBB4B, ALDH1A3, ARHGAP29, RPS6KA3, DUSP4, TGM2, NRP1, DPYSL3, CTSC, IGFBP4, SERPINE2, CDC42EP3, ADAM19, TXNRD1, PRAME, FERMT1, LAMA5, ITCH, CAPNS1, UHMK1, LASP1, ST3GAL4, SREBF1, TGOLN2,
SPRY2, COTL1, ZMYND8, PRKAA1, CRIM1, ATG12, YWHAE, NR3C1, ACADVL, ARHGAP18, CCND1, CAPN2, TGFBR2, AFAP1, AP3S1, PYGB, DAP, CUL4A, ELK3, TRIM25, TMSB10, ERBB3, CAVIN1, MALT1, VIM,
ACTN1, CFAP97, MOCOS, NEDD4L, WDR1, EHD4, NPAS2, UBE3A, SH3KBP1, RUNX1, AGRN, LGALS3BP, MPRIP, PRSS23, ITGA6, ZFP36L2, IL6ST, BCL9L, AHNAK, ITGA2, EPS8, F2R, DCBLD2, ARHGEF1, SPARC,
TYMS, ITGA1, NQO1, SRPX, GAPDH, LOXL2, ADAM9, KRT8, BCAR3, SEPTIN9, PHLDB2, LRP8, MET, ITGA5, MGST1, SPRED1, TNC, B2M, ITGAV, MTCL2, ERRFI1, PEA15, KIRREL1, ANXA2, HSPA8,
MYOF, LTBP3, PPFIBP1, SLC7A5, MYO1E, ITGB1, CD9, SDC4, PFN1, MBNL1, RTN4, MMP16, CTSZ, SLC3A2, MT2A, SH2B3, RHOC, COL4A2, FLNB, ARHGEF2, SLC38A2, HPCAL1, TUBB3, EPHA2, TPM3,
LAMB1, PA2G4, SLC2A1, TSPAN14, FTSJ3, S100A10, LRRK1, TMED7, PHC2, TIMP3, ITPRID2, ARHGAP12, MCL1, PPP1R12A, CD59, LDLR, KRT18, SCRN1, LAMA4, ANXA1, NFIX, ZFP36L1, GNAI2, ITGA3, FTL,
STK10, ENO1, DLC1, PMP22, PTPN12, STK17A, MCAM, FXYD5, MSN, CDK6, FLNA, ZBTB38, MYO18A, HMGA1, CAP1, CAV1, FRMD4A, LIMCH1, KLF5, BPNT2, ANKRD50, FSCN1, SEMA3C, ITPR3, MOSMO,
HARS1, RECQL, FADS1, PLK2, SDC1, TNFRSF1A, NUCKS1, ACTN4, RASSF8, TMOD3, FTH1, SQSTM1, CDC25B, PDP1, SHC1, SYNCRIP, KANK2, SLC26A2, SULF2, AMIGO2, ARF3, GPRC5A, ACSL3, SLC20A1, UBASH3B,
ACTB, CD109, ANLN, PXN, NIBAN2, ROCK2, AHR, HMGA2, CEMIP2, GNG12, TNFRSF21, TCF12, PLIN2, PTPRF, TIMP2, S100A11, EIF6, PKM, PUM3, LAMC1, ATP2A2, AMOTL2, LMNA, SEMA3A, SMAD3

Study: GSE162366
